# Promocells Primed Mrna-Sequencing Technique GSE98428 1

Organism: Homo sapiens
Source: Enrichr library RNAseq Automatic GEO Signatures Human
Set type: genes differentially expressed between conditions of a GEO RNA-seq study

Up-regulated or higher (250):
TMEM38B, NAMPT, NOB1, ARHGAP10, GDF15, PIWIL2, VAMP4, NOC4L, ATXN2L, VPS37D, SYTL3, ZCCHC7, EIF1B, CAMTA2, MRPL2, PHF1, LRRC47, CREB5, TLK1, GTF2IRD1, REPS1, CEP57, INPP5J, PLAT, GKAP1,
FANCE, DUSP16, MFSD2A, IFIT2, SLC19A2, DCAF10, TMEM140, AC093838.4, RMND1, IL12A, ATF3, PLIN2, INHBE, KDSR, RFFL, GPRC5C, SMOX, SETDB2, CCNB1IP1, ABLIM3, SNX31, HSF1, RAB33A, PNRC1, HES6,
ZNF331, LIAS, MOCOS, ZBTB21, MIA2, ZNF16, BNIP1, NXT1, KCNG1, TDP2, MKNK2, SYNDIG1L, FNDC4, PSMB8, UPF2, DPM1, AAAS, FAM110B, PMS1, BCAS2, DNAJC1, EML2, GADD45A, TXLNG, TXLNB,
TRIM16, FRMD5, RABGGTB, PRDM16, MAP2K3, PINX1, ANKRD16, ARMCX1, SMIM29, HSPBAP1, CPEB1, DNAJB1, DPH7, SAT1, IRF7, ZFAND2A, STX1A, SLC35F6, TP53BP2, ZMYM5, IL15, HSPB8, ETS1, THEMIS2, TRIM35,
BTG3, LYST, CPNE8, ZFAND1, MPP7, HSPA5, ZPR1, TAF4B, TSLP, OSER1, MYG1, CAMLG, RNF168, INTS15, TRAF3IP2, DNAJA3, TGFBR3, PTPN22, EEPD1, CCNO, DEDD2, WHRN, SEPTIN7P2, SH3RF2, HSPA1A,
SLC43A3, ZNF670, MAP2, TBX2, JMJD6, AC125232.1, BORCS8-MEF2B, IFIH1, PITPNC1, NSMAF, SOCS6, HPS3, HDAC9, GPER1, ANO10, BTG1, PATL1, TINCR, MICA, TAF1A, LAYN, GALNT15, COG5, EVC2, GLRX,
BRAP, UBALD2, ZNF581, RIPK2, NFKBIL1, THEM6, PIM1, MED10, TCEAL7, COG2, HMGB2, SLC3A2, DUS4L, PEG10, ISG20, MTO1, GADD45G, HMGA1, NCKAP5, COG1, SPSB3, UBC, ERCC5, OSBPL6, GPRC5A,
GATAD1, YJU2B, MAFF, STK24, CLU, RNF113A, TIMM44, PPP1R15A, GDNF, DIRAS3, PARP12, MRPS2, DDX60, MT2A, MPP1, SIAH2, RP11-213G2.3, SRXN1, FOXF1, MICB, SLC25A38, YPEL4, PSMB9, TOX2, CYRIA,
MSC, CISH, SCN8A, ARL4C, TULP3, IMP4, FOSL1, SUPV3L1, WASH7P, ZFPL1, NPC1L1, HERC5, NR3C2, GALM, NFIL3, PTPRH, TBC1D15, OSGIN1, UTP25, P2RX7, TRMT1, BTN3A1, TGIF1, CRTC2, GPR137C,
RTN4R, PPARG, RNF166, TAF1D, CTH, ITPRIP, HSPA1B, FAXDC2, DMGDH, TAP1, HSPA4L, MT1E, RCC1, ARID5A, MAP2K5, SLC43A1, KCNS3, ZHX2, NLRP1, FKBP4, EMC9, SLC22A15, JAK2, DPF3, ADPRM

Down-regulated or lower (250):
ABC7-42404400C24.1, ABCA10, ABCA6, ACTA2, ADAM10, ADAMTS2, ADGRL2, AHNAK, AK4, AMOTL2, ANGPT1, ANKRD1, ANXA8L1, AOPEP, ARHGDIB, ARLN, ARNT2, ARSB, ART4, ATP13A3, ATP1B1, ATP2B4, BMP6, BMPR2, BORCS7,
BTBD19, C5orf46, C6orf120, C8orf58, CACNA2D1, CALD1, CALHM5, CASTOR3P, CAV2, CAVIN2, CCDC8, CCDC9B, CCN4, CD99L2, CDC42EP3, CDH11, CDH2, CDK14, CDKN2B, CEMIP2, CGNL1, CHML, CHST15, CMAHP, CMTM6,
COL1A1, COL1A2, COL3A1, COL4A5, COL5A1, COL8A2, COX20, CRIM1, CSTF2T, CTNNB1, CTNND1, DAPK1, DBNL, DCBLD2, DDX6, DSEL, EFNB2, EGLN3, EML4, EOGT, ERG, EWSR1, F2R, F3, FAT4,
FGF14, FGF7, FKBP14, FLG, FLNA, FUCA1, GALNT1, GALNT10, GALNT2, GAS6, GDF6, GHR, GLIPR2, GPRIN3, GRAMD2B, GREM1, GXYLT2, H2AZ2, HACD2, HECW2, HHIP, HNRNPR, HPS5, IGSF3, IL16,
INSYN2B, ITGAV, ITGB5, KIRREL1, KRAS, KRT18, LAMC1, LANCL2, LDHA, LEP, LIMK2, LOXL4, LRATD2, LRRC32, LYRM2, MAGI1, MAML3, MARCKS, MARCKSL1, MECOM, MESD, MGAT3, MGAT4B, MGP, MPRIP,
MSRB3, MT-ATP6, MT-ATP8, MT-CO1, MT-CO2, MT-CO3, MT-CYB, MT-ND1, MT-ND2, MT-ND3, MT-ND4, MT-ND4L, MT-ND5, MT-ND6, MTATP6P1, MTND2P28, MTURN, MYH10, MYH11, MYLK, MYRF, NALCN, NDN, NEK7, NFATC4,
NID2, NPR3, NPTN, NRG1, NRXN3, NUAK1, NUDT3, PAFAH1B1, PCDH10, PCGF3, PCMTD2, PCSK6, PCSK7, PDE3A, PDGFRA, PDLIM5, PEAK1, PGK1, PHACTR2, PHLDB1, PIEZO2, PIGM, PKM, PLEKHG2, PLOD2,
PLPP3, PLSCR4, POFUT4, PPP2R1B, PRRG1, PSAT1, PTGIS, RAB11FIP1, RAP2A, RASSF2, RBFOX2, RBMS2, RDH10, RECK, RFLNB, RFX5, RMDN1, SAMD9, SAMD9L, SELENON, SEMA4F, SEMA5A, SERTAD4, SESN3, SH3PXD2A,
SHROOM3, SLC16A2, SLC26A2, SLC36A1, SLC40A1, SLC6A6, SORBS2, SORT1, SPTAN1, SRSF2, STARD5, STK17B, STK38, SUB1, SUMF1, SYNJ2BP, SYNPO2, SYT12, SYT15, TAGLN, TARDBP, TBL1XR1, TCAF1, TCF4, TCTA,
TEK, TGFBR2, TGM2, THBS1, TMEM130, TMEM9B, TNFRSF10D, TNS3, TRAM2, TRIB2, TSC22D1, TSPAN2, TSPYL4, TUBA1A, TUBA1B, TXNDC5, UPK3BL1, VCL, WWC2, ZBTB8A, ZMYND8, ZNF154, ZNF641, ZNF704, ZNF827

Study: GSE98428
